# probenecid

Organism: Homo sapiens
Source: DSigDB
Evidence: expression signature from Connectivity Map microarrays

Down in HL60 cells (2):
SLC16A3, LINC00273

Down in MCF7 cells (2):
- CXCL12 (C-X-C motif chemokine ligand 12)
- EGR3 (early growth response 3)

Down in PC3 cells (8):
- ALDH6A1 (aldehyde dehydrogenase 6 family member A1)
- AURKAP1 (aurora kinase A pseudogene 1)
- CALR (calreticulin)
- CDH6 (cadherin 6)
- FCAR (Fc alpha receptor)
- NRG1 (neuregulin 1)
- PDE6C (phosphodiesterase 6C)
- RAB3GAP2 (RAB3 GTPase activating non-catalytic protein subunit 2)

Up in PC3 cells (1):
- CASP2 (caspase 2)
